# Clarithromycin-56 mg/kg in Water-Rat-Liver-5d

Organism: Rattus norvegicus
Source: Enrichr library DrugMatrix
Set type: genes differentially expressed in rat or human cells and tissues after a compound
Resource: https://ntp.niehs.nih.gov/drugmatrix/

Up-regulated or higher (321):
Hmga2, Dnajc3, Pop5, Cpne3, Rbp1, Ssna1, Mrps24, SULT1C1, Orm1, Dctpp1, Sar1b, Cdc42, Txndc12, S100a16, Mrpl45, C1h11orf58, Vps29, Polr2f, Isca2, Cdo1, Inmt, Dph3, Cpn1, Ephx2, Ciao2a,
Sc5d, Trap1, Alb, Hspe1, Cyp3a23-3a1, RT1-Da, Pfdn5, Ubl4a, Krcc1, Glul, Baat, Pnp, Sephs2, Hao2, Selenof, Nit2, Aif1, C5l1, Hdip1, Polr2i, Timm10b, Cope, Psmb4, Tars1, Ptprj,
Psma2, Yipf5, Plpp3, Bmpr2, Ang, Apoa2, Pecr, Chdh, Map2k5, Wdfy1, Btf3l4, Pah, Cox14, Atp2b1, Secisbp2l, Psmb3, Ddx6, Kmt2b, Adtrp, Serpina3m, Iah1, Pfkfb1, Plau, Hacd2, Dus1l,
Atp5f1c, Atp6v1c1, C18h18orf32, Atp5mc1, Tob2, Lamtor4, Ugdh, Cyp3a18, Cxxc5, Stat3, Atp5pb, Nr2f2, Chst10, Nubp1, Ybx1, Cstb, Rcl1, Slc25a30, Slc10a1, Wfdc2, Emc3, Creg1, Pgap2, Churc1, Idi1,
Foxa2, Klf9, Timm23, Gadd45gip1, Rpl35a, Nptxr, Sertad1, Ugt2b15, Tmem205, Timm8a1, Phpt1, Scp2, Galnt2, Kif2c, Rps5, Fam162a, Ndufb5, Gtf2h5, Icam1, Pold4, Mkks, Vps25, Sds, Ca3, Mxd4,
Serpina10, Slc19a2, Tmem50a, Mrpl42, Pfdn1, Gnpnat1, Uqcrh, Fth1, Cpb2, Gstt3, Hacl1, Slc38a4, A2m, Uqcc2, Farsb, Adora3, C9, Gch1, Mrpl32, Nsmce1, Polr1h, Polr2g, Dnajc24, S100b, Ppdpf,
Cyp2e1, Atp5mc2, Prdx1, Id2, Snw1, Urah, Akap4, Ndufb8, Jagn1, Apoa1, Sertad2, Cisd1, Smad5, Hspa8, Lamp1, Popdc2, Selenow, Abcb10, Lman1, Spp2, RGD1561181, Smim14, G0s2, C5h1orf50, Higd2a,
Rab5if, Anapc11, Mterf4, Gabarap, Snapin, Gstp1, Atp6v1f, Ctsh, F5, Pth2r, Rpl12, Selenoh, Tbca, Timm10, Manf, Eci3, Mrps28, Psmb2, Mrps14, Nit1, Mrps16, Lamtor1, Serpina3n, Rps10, Rps17,
Pbld1, Cops9, Rps20, Rnls, Mrpl14, Sppl2a, Eef1b2, Pxmp2, Pex39, Washc3, Prdx2, Glyatl2, Lamp2, Ppp1ca, Papss2, Ccdc126, Vmp1, Tmed10, Nipsnap3a, Mag, Ndufa3, Fyttd1, Psma4, Rarres2, Csde1,
Ran, Rps15, Pex19, Usp2, Bola1, Lamtor2, Prph, Rpl29, Use1, Nlgn2, Rpl18, Tmem256, Tmem208, Nme3, Irf2bpl, Paics, Mpc1, Tacr1, Cela1, Mcee, Mrpl21, Cd74, Zfyve21, Acp3, Dhrs1,
Commd6, Ddx24, Psma6, Ssr2, Mat2b, Rpl10a, Lage3, Rexo2, Snrnp27, Rpl32, Cyb5a, Mrpl53, Cideb, Mmp14, Ndufb11, Enpp2, Mrpl18, Fkbp11, Grpel1, Dcxr, Cd302, Mrpl41, Nedd8, Brk1, Pts,
Echs1, Cib1, Rnaset2, Mgst1, Kcnt1, Gnmt, Psma5, Fgb, Pcmtd2, Nt5e, Babam2, Cyp51, Rab11a, Jade1, Stmp1, Prdx4, Cyp1a2, Tmem126a, Sod1, Atp5mf, Atp5po, Araf, Eif2s1, Mbl1, Ube2g1,
Gsta2, Cox7b, Uxt, Rdh5, Fmc1, Sert1, Atp6v0b, Mrpl17, Txn1, Cks1b, Dnajb9, Gchfr, Sec11c, Rbks, Eif2s2, Hadh, Desi2, Fabp7, Pdcd6ip, Naxe, LOC679725

Down-regulated or lower (279):
Cfi, Vtn, Vdac2, Ahcy, Nomo1, Fam98a, Ankrd13c, Cyp2f4, Rpl10, Asgr1, Ccng1, Apoe, Gda, Cavin3, Shmt2, Pdia3, Atp5mc3, Osgin1, Abcc6, Cdh1, Acsl1, Ndufa5, Ccl6, Rdh7, Uba2,
Tgoln2, Ttc13, Atp5f1a, UGT1A6, Upb1, Acly, Slc40a1, Apoa5, RGD1563521, Gc, Ghdc, Xylb, Fcna, Gls2, Ldhal1, Stac3, Tmed2, Adi1, Khk, Dnaja2, Retsat, Plg, Sars1, C3, Sparc,
Avpr1a, Tpt1, Ppcs, Prodh2, Aox1, Asic3, Csrp1, Pacc1, HSD3B, Uso1, Akr1d1, Mtarc1, Trnt1, Acsl4, Slc2a2, Clec4f, Dpyd, Lcat, Tfrc, Sumo3, Smpd1, Dgat2, Ethe1, Pgap6, Hnrnpm,
Anapc2, Carhsp1, Acy1, Cyp2c6, Srd5a1, Acads, Rrp7a, Kdelr2, RGD1309362, Htra1, Herpud1, Crot, Nqo1, Raly, Fh, Ubl3, Rpl23, F10, Gjb1, Mgat4b, Lipc, Os9, Itih3, Emc2, Slc27a2,
Rpsa, Acadm, Wbp1l, Cd14, Insig2, C4bpa, Macroh2a1, Hspa5, Dohh, Acox1, Sult1a1, Cxcl1, Nme2, Gbe1, Mdh2, Lrp1, Npc2, Pgrmc2, LOC120101643, Srsf5, Canx, Pdia4, C13h1orf115, Serping1, Hmgn1,
Serpina3c, Sptbn1, Ephx1, Nr1h3, LOC685548, Pgrmc1, Nipsnap1, Pgam1, RGD1565157, Tmbim6, Rbbp6, Gars1, Itih4, Psmd2, Cp, Serpind1, Fads2, Pigr, Son, Decr1, Samm50, Furin, Pmvk, Pttg1ip, Rbis,
Mgmt, Tln2, Dusp3, G6pc1, Ces1c, C1qa, Npm1, Fetub, Mrfap1, Emc10, Pck1, Pxmp4, Lhpp, Hsd17b2, Slc22a7, Hsd17b6, Glod5, Cbs, Bkgd, Mtarc2, Fabp1, Nrep, Tsku, Uox, Fmo5,
Rpl6, Clk4, Akr1c14, Gamt, Cdv3l1, Immt, Zfp36l1, LOC100125365, Fbp1, Cops4, Pnrc1, Tprg1l, Ammecr1l, Hrg, Dmgdh, Phb2, RGD1564906, Cyp7a1, Rmnd5a, Rtcb, Atp6ap2, Plk2, Ppp1r3c, Tm4sf4, Gdi2,
Cyp4f6, Rpl39, Atp1b1, Nr1h4, Ldha, Mrps5, Arap1, Atp5f1d, Ppa1, Aspg, Fasn, Ptcd3, Cept1, Adh1c, Abcb11, Psme4, Acad8, Pmpca, Hspb8, Enpep, Nfe2l2, Tubb4b, Myh9, Gstm1, Gsta3, Fbxw5,
Slc34a2, Tmed7, Clpx, Mpnd, Acaa2, Mst1, Acp2, Vps51, Col18a1, Acadvl, Pgk1, Diaph1, Slc22a18, Spon2, Slc25a10, Mat1a, Maob, Pabir1, Nupr1, Pon2, Kcna2, Selenbp1, Slco2b1, Nnt, Uqcrc2,
Ctsc, Ftcd, Akr1a1, Cebpa, Banf1, Plbd2, Katnbl1, Mif, Rbm8a, Pon1, Fads1, Cdh17, Gckr, Xirp1, P4hb, Aldh3a2, Csad, Rai14, Eef2, Tardbp, Depp1, Dram2, Ccdc47, Acadl, Perp,
Acaa1b, Haao, Tmed9
